Gene set: MAP3K5
Organism: Homo sapiens
Source: Enrichr library LINCS L1000 CRISPR KO Consensus Sigs
Set type: genes differentially expressed after knockdown, knockout, mutation or overexpression of the named gene
Resource: https://maayanlab.cloud/sigcom-lincs/#/Download

Up-regulated or higher (246):
TMT1A, NDRG2, SLC14A1, BIRC3, ZEB2, GPATCH8, MT2A, LYPLA1, MNAT1, PALLD, MLF1, CLGN, NRN1, OAS1, COL14A1, CXCL8, SH3BGR, ISG15, ENY2, SPATS2L, MX2, CD52, CDKN1A, DDB2, ACOX2,
CYP4B1, CLEC3B, CA4, IFI27, ABCA8, QKI, ATP1A2, SLC19A2, ADA2, TMEM70, IRF7, CETN2, CLU, SLC6A8, TMEM268, CCP110, CST1, RSAD2, INSR, SLC31A2, CCL8, PHYH, AREG, BTG2, MT1X,
TOX3, IFITM1, CFH, ANKRD46, RRAGD, TOMM20, DPM1, RBM34, ANOS1, HMGB3, GLUL, FGL2, CXCL12, PALMD, TAP1, PLEKHB1, DIPK1A, TMEM176B, ZBED1, ATF3, DUOX1, NPY1R, SFRP4, GREM1, CD86,
MID1IP1, ZBTB18, HILPDA, LPAR1, NAT1, CHCHD7, HERC5, MT3, PLN, MYLIP, ARPP19, NEBL, ENPP4, HPRT1, AKAP12, AK1, CYB5A, ABCC5, CYCS, OLFML3, MEF2C, APOD, HIGD1A, C2, SIX1,
OAS2, ARL4A, EIF5A, ISG20, MAN1C1, STOM, CDC42, CCN5, PLP1, COL11A1, DCN, IFI44L, THY1, CLEC7A, TF, NME5, MCUR1, MAOB, IRF9, CEACAM6, PIR, ESR1, ANGPT1, DHDDS, ASPN,
MX1, KLF2, CFD, F13A1, GRK5, SERPINI1, PDHX, APOBEC3G, PMP22, FBLN1, HERC6, RDH14, BAG2, SLC30A1, EREG, SPARCL1, PER2, KRT19, RNASE6, COL21A1, ADIRF, CXCL14, RNASE1, ATP6V1G1, TMEM47,
TMEM176A, NSDHL, TUBB2A, GPSM2, RTN2, GPR137B, ACP5, IFIT1, CFB, ADH1B, CSRP2, OSR2, TYMP, CHRDL1, EPHX1, ACYP2, PAK1IP1, KIF1A, TSNAX, HLA-DQA1, HCCS, ENPP1, PTP4A2, CST4, TFDP2,
IL7R, PLPPR4, PPIF, UGP2, TPPP3, UCP2, SLC31A1, DST, RPS4Y1, DRC9, PLAAT2, CD9, ENO2, IL33, SCUBE2, CTSK, TMEM14B, MGP, PRPF4, DACT1, ROBO1, TGFBR3, ECM2, DNAJC15, AP1S2,
MAN1A1, CAP2, OLFML2B, NR1D2, ST13, MPC1, PRDX2, PLAAT4, PKIA, MAIP1, CYB5R1, SERPINF1, SELENOW, AKIRIN1, GPX2, ANK2, OLFM1, PPP3CB, COX7A1, SST, SAP30, BCAS1, EFHC2, FAM107A, ITIH5,
FKBP5, ACKR3, RRS1, CRIP1, TFF3, CD36, CLCA4, CCN3, CCNB1, TXNDC9, IFIT3, DACH1, PLTP, TPD52, PCP4, IFI44, NTRK2, IFI6, CD302, CCL13, FOSB

Down-regulated or lower (242):
PEG10, RFTN1, ACO1, SLC1A1, PDGFC, SFRP1, DAPK1, MYO6, SPATA20, TMSB15A, DUSP2, TUSC3, RSRP1, KRT17, CXCL1, P4HB, ADM, CREG1, SLC75A1, ARMCX3, TNIK, VNN1, CYP2C9, UGT2B15, SLC39A14,
CHI3L1, KANK1, TAF1D, MAP7, TCAF1, GSDMB, ETFB, SIRT3, ARNT2, PRG2, SCAF4, CYTL1, GSTA1, PDLIM2, POLE2, LAMC1, KRT14, AUTS2, REXO2, RNPS1, ANKRD10, CARHSP1, TSC22D1, ARHGEF10, TGFBI,
ZBTB20, FOCAD, SOX9, ARMCX6, SNRPB, MAP3K5, EEF2, RSAD1, KIF20A, ALDOB, EHD2, GLS, DMTF1, STUB1, KLRK1, DSG3, TSPAN6, LPP, RAB21, SEL1L3, DDX10, LTA4H, HES1, TMEM243, ACTN1,
PXMP2, AP3D1, SORBS2, NES, CANT1, KLK10, ALG13, YTHDC2, MTMR11, WT1, KLK5, MMRN1, PLAT, LSM7, CKLF, ATP9A, DNAJC10, KCTD12, ADA, BASP1, SULT2A1, SUSD5, NAV3, CHD9, ABCC3,
ZMYM2, TNFAIP8, PRG3, CDC42EP3, POMZP3, KRT7, PRSS21, EXT1, LUC7L3, OXTR, CBS, PTPRE, PAPSS2, PIN1, GSAP, UBA6, LGALS4, FANCL, GC, MACF1, MAP4K4, LAMB1, CD151, PMM2, TSC2,
CTSG, HSP90B1, CRP, IKBKE, GYPC, SNCA, SLC25A6, PDZK1IP1, PRKCA, IFT57, SULT1C2, ERC1, SRC, GALNT6, PROM1, ZNF83, ADAM10, TBC1D9B, LCN2, NPTX2, CASP10, NOTCH2NLA, MET, SERPINB2, PDZD2,
TM4SF1, S100A12, RGS13, GRHPR, TMEM135, KCNJ16, EIF3F, CUX1, OGT, DDX42, PIGB, RRBP1, RABEP2, MSLN, CALD1, HLTF, LIPG, PLXNB2, B4GALT1, CAMKK2, PCK1, SLPI, GRB7, DTX4, GOLM1,
RIC8A, MAGED1, NUSAP1, IL1RAP, PAWR, DCPS, NNMT, NID2, ADAMTS3, PLXNC1, CYP4F3, FZD6, GALNT3, TFPI2, CENPE, SRGN, MYOF, HMG20B, P3H2, CHST15, AMIGO2, AKR1B10, HMGCS2, ID1, MBD4,
VTCN1, ACSL1, SLC25A13, ARMCX2, ELOB, XPNPEP1, TARBP1, CYP3A5, ALDH1A2, SPRED2, CDK5RAP3, GNA11, ACSL4, MMP9, TGFB1, LMAN1, TUT4, FSTL1, GASK1B, TM4SF4, TIMP1, PXDN, FXYD5, TACSTD2, SLC23A2,
ANXA3, SERPINE2, TOX, BEX3, TRIB2, CLTA, TNFRSF11B, ITGA3, IL1A, GATA6, ARPC1B, PCNA, ITGA6, ZW10, GNAS, OGFOD3, TNF
